Organism: Homo sapiens
Source: Enrichr library RNAseq Automatic GEO Signatures Human
Set type: genes differentially expressed between conditions of a GEO RNA-seq study

Up-regulated or higher (250):
ABI3BP, AC009336.19, ACE, ACKR3, ACVR1C, ADGRL2, ADPRH, ADRA2A, ADRA2C, AHNAK2, AHR, AK1, AK4, AK5, ANGPTL4, ANK2, ANXA7, AQP1, ARHGAP17, ARHGEF10L, ARMH4, ARSB, ATL3, ATP1B1, BCKDHB,
BMERB1, C11orf87, C11orf96, C1GALT1, C6orf132, CA5B, CAPG, CCBE1, CCDC9B, CCNYL1, CD109, CD70, CDC42EP3, CDH10, CDH13, CDH18, CDO1, CDON, CELF2, CHRM3, CHSY3, CLGN, CMKLR1, CNKSR2, CPE,
CRIP1, CRIP3, CRYAB, CSGALNACT1, CSTB, CTNND2, CUBN, CXXC5, CYP1B1, CYTH3, DDHD2, DIP2C-AS1, DOK5, DOK6, DSG2, EBF1, ECEL1, EDN1, EFNA5, EFNB2, EHBP1L1, EMX2, EN1, ENO2, EPGN,
ERG, FAM13C, FAM149A, FAM180A, FAM3C, FEZ1, FGF14, FGFR2, FGL2, FLRT2, FN1, FZD1, GAD1, GALNT1, GANC, GAREM2, GBE1, GCKR, GDNF, GPC6, GREM2, HABP4, HAPLN1, HAPLN3, HERC3,
HIVEP2, HOMER2, HOXB2, HOXB3, HOXB4, HOXB5, HOXB6, HOXB7, HOXB8, HOXC4, HOXC5, HOXC6, HOXC8, HOXD3, HOXD4, HOXD8, HSPB7, HTR2A, HTRA3, IDO1, IFI30, IGFBP3, IGFL2, IGSF9B, IL11RA,
INHBA, IRX2, ITGB2, ITGB5, ITGBL1, JPH2, KCNA4, KCND2, KCNE4, KCNJ12, KCNJ15, KCNK2, KCNN4, KCNQ5, KIAA1217, KIT, KRT14, KRT16P4, KRT9, LBX2, LDOC1, LGR4, LHX9, LPP, LTBP1,
MAP3K7CL, MCF2L, MEF2C, MEOX2, MN1, MORC3, MTMR11, MYDGF, MYH1, MYL12A, NCALD, NDNF, NEO1, NFATC1, NGEF, NMNAT2, NOVA1, NR3C1, NRN1, NTM, OAS1, OLFML3, PACSIN3, PADI2, PCDH18,
PDE10A, PDZRN3, PITPNM3, PLA2G4A, PLPP1, PLXNA4, PODXL, POLH, PPP1R14A, PPP1R9A, PPP4R1L, PRDM8, PROSER2, PRR16, PRSS23, PRUNE2, PTTG1IP, PYROXD1, RABGAP1, RABGEF1, RAPH1, RASGRP3, RBPJ, REM1, RGS7,
RIPK4, RP11-438L7.3, RP11-834C11.7, RP11-844P9.2, RSPO3, RSU1, RTN4RL1, RYR2, S100A10, S100A4, SATB2, SCN1B, SELENOW, SERPINE2, SGCB, SGCG, SHISAL1, SLC25A30, SLC2A13, SLC71A3P, SNED1, SNX21, SOD1, SP9, SPAG9,
SRGAP3, ST8SIA1, SWAP70, TAFA5, TATDN2P3, TENT5A, TGFBI, TIAM1, TIPE3, TMEM50A, TNFSF9, TRAK1, TRAM1L1, TSLIG3A, TTC9, TTLL7, UBE2G2, UGDH, USP25, VKORC1, VSNL1, VXN, WNT9A, ZBTB8OSP2, ZMAT4

Down-regulated or lower (250):
ABCC3, ABLIM1, AC108938.5, ACP3, ACTR3B, ADCY3, ADORA1, ALDH1A1, AMPD3, ANO4, ANXA8L1, AOX1, APBB1IP, APOL1, AR, ARAP3, ARID3A, ARID5A, ASAP1, ASPHD1, ATXN10, BGN, BID, BMP4, BRINP1,
C17orf107, C1orf226, C22orf15, CARD16, CARD9, CCDC71L, CCL2, CCL7, CHST10, CLDN1, CLDN23, COL24A1, COL26A1, COL4A4, CPT1C, CREB5, CTNNAL1, CTSC, CTSH, CYB5R2, CYP2S1, DEF6, DENND1A, DENND2B, DIO2,
DIP2B, DLK2, DLL4, DNAJC22, DTX4, DUSP6, EEF1A2, EGFR, EPS8L1, ERICH5, ETNK2, EXOC6, FAHD2B, FAM162B, FAM86B1, FAM86C2P, FAM89A, FAXC, FBXO41, FCHO1, FLT1, FMNL1, FOXO1, FRAS1, FZD2,
GARNL3, GATA2, GCAT, GCOM1, GGT5, GLI1, GPAA1P2, GPSM3, GULP1, HAUS7, HES4, HHEX, HIC1, HMSD, HOXA11, HOXA13, HOXC11, HOXC13, HOXD10, HOXD11, HOXD13, HPSE2, HSD17B2, ICAM5, IFIT1,
IL27RA, IL6, INPP4B, ISL1, ISL2, ISYNA1, JAK3, KCNAB3, KIAA0040, KIAA1755, KIF26A, KIF5A, KITLG, KLHL23, KRT18, KRT8, L1CAM, LITAF, LONRF2, MAPK12, MAPK13, MECOM, MEIS1, MGARP, MICB,
MITF, MOCOS, MTUS1, MYH10, MYRF, MYZAP, NAA16, NAALADL1, NBPF3, NBPF8, NCR3LG1, NFE2L3, NFKBIE, NFKBIZ, NOS1AP, NUAK2, NXPH4, OAF, ODAD2, OGFRL1, OR2A9P, P3H2, PAMR1, PAPSS2, PAQR8,
PDGFRL, PDP2, PELI1, PHLDB2, PIK3CD, PLCXD3, PLEKHA6, PLEKHG4B, PNMA6A, POM121L9P, POU2F2, PRTG, PTCH1, PTGR3, PTGS1, PTPRU, PYGL, RAB11FIP1, RAB9B, RAI14, RAP1GAP2, RASGRF2, RASL10B, RASL11A, RGS2,
RHBDD2, RNF207, ROBO3, RP11-1070B7.2, RP11-1070B7.3, RP11-109L13.1, RTN4R, S1PR3, SALL1, SALL2, SAMD5, SCARB1, SDK1, SERPINB9, SERPINF1, SFRP1, SH3BP2, SH3GL2, SHC4, SHOX, SHROOM2, SIM1, SLC10A6, SLC16A2, SLC16A4,
SLC17A9, SLC2A8, SLC35F3, SLC38A11, SLC39A10, SLCO2A1, SLIT2, SMOX, SNCAIP, SOCS1, SPECC1, SSTR1, SSX2IP, STK4, SYNPO, SYT14, SYT16, TBX2, TBX3, TBX4, TDRD9, TFAP2A, TGIF2, TGM2, THSD4,
TKT, TLE4, TLR4, TMEM102, TMEM51, TMEM97, TNFAIP2, TNS3, TOR4A, TPBG, TRHDE, TRIB1, TRIM45, TSHZ1, TSPAN5, UACA, UBL4B, VASH1, VAT1L, ZFP92, ZNF365, ZNF516, ZNF697, ZNF702P, ZSWIM4

Gene set: Hyperactivation Deficits Autophagosome Mitophagy GSE126910 1
Study: GSE126910
